Organism: Homo sapiens
Source: Enrichr library LINCS L1000 Ligand Perturbations
Set type: genes differentially expressed after treatment with a ligand
Resource: https://clue.io/

Up-regulated or higher (145):
KRAS, LEF1, CCL5, MYH2, VEGFA, SRGN, YTHDF1, EPHX2, FHL1, CD8A, ATF3, LPAR1, CADM1, QKI, IL7R, ZBTB20, SLN, ANO1, PPBP, HOXC10, EFHC2, TSPYL5, KLHL41, GZMA, ATP2A3,
PDGFRA, ZNF423, HMG20B, BIN1, BGN, MNAT1, DAB2, PF4, CRISP3, MFAP3L, NFATC3, CTBP2, ACTA1, FOCAD, LIMCH1, PFKM, NEDD9, CD2, FHOD1, LDHB, PIGB, MPPED2, POLE2, LGR5, STAT3,
PPP1R1A, CD247, CKMT2, ANKRD12, TOB1, GATA3, PDLIM5, TMSB15A, PRKAR2B, CSF2RB, CDH11, CXCL14, SRRM2, DLC1, DAAM1, TFPI2, CSRP3, ITGA2B, NRGN, TRBC1, GNAQ, ARHGEF12, ENPP4, CD3D, SSH1,
ADD3, WIPI1, ID4, CTNNAL1, CD9, IFITM1, PPM1H, SLC47A1, GNG11, UCHL1, MLLT3, ITM2A, CCL2, PACSIN3, KLHL9, LYPD1, PYGM, MYL2, UBE2J1, TPM1, THBS1, CHMP5, PRKCQ, PTPRK, PAPSS2,
CYTL1, ENO3, STAB1, LTBP1, JAG1, RANBP6, TFAP2A, MYOZ1, ALDH1A2, GMPR, CAPN3, TNNC2, CHRNA3, TNNI2, CSTF2T, COL4A3, MN1, HEBP1, FBN2, FSTL1, CYP1B1, PENK, CLEC1B, DCUN1D4, RPL39L,
MYBPC2, MYL1, MYOT, NPRL2, PLCB4, PWP1, MB, CKM, KIF5B, HEY2, LY6H, ABCC4, CENPE, NUDT11, GSPT2, MOK, FZD10, NEFH, KCNJ2, ATP2A1

Down-regulated or lower (164):
ADH1B, AGPS, AK4, AKR1B10, AP2B1, APLP2, AREG, ARHGDIA, ASPH, AZGP1, BAALC, BCLAF1, BSG, BTG1, C1QTNF3, C3, CALM3, CALR, CALU, CANX, CASP10, CBFB, CCNG2, CCT2, CD164,
CD44, CD99, CDH1, CDV3, CFLAR, CLDN7, CLIC4, CNN1, CNR1, COL15A1, COPA, CPD, CTTN, CYP51A1, DCK, DDX10, DDX3X, DFFA, DFFB, DHRS2, DHX9, DPYSL3, EIF2S3, EIF4G1, EIF5,
EIF5A, ELL2, ENO1, EPCAM, EPRS1, ETFB, ETV1, FKBP5, FN1, FRY, GATM, GLUL, GPNMB, GSN, HACD3, HIPK3, HNRNPC, HNRNPH1, HNRNPU, HPCAL1, HSPA4, HSPD1, IDE, IGHM, IQGAP1,
ISG20, KLF6, KPNA4, KRT19, KRT7, KRT8, KYNU, LAMP1, LCN2, LGALS4, LGMN, LMO3, LOC440434, LOX, LXN, MAN1A1, MAP3K5, MAP7, MAPKAPK2, MARCKS, MAT2A, MBNL2, MCL1, MDFIC, MFAP5,
MPZL1, MYH11, MYO1B, NBR1, NUSAP1, PAPOLA, PCSK1, PDCD4, PEA15, POLG2, PRKACB, PRKAR1A, PRSS2, PSAP, PTBP3, RAB11FIP1, RAB5A, RAC2, RANBP2, RARRES1, RGCC, RHOBTB3, SCD, SCG5, SCNN1A,
SDHC, SELENOP, SELL, SEPTIN2, SERPINA3, SHC1, SLC16A3, SLC1A3, SLC2A5, SLC43A3, SMARCA2, SNAP23, SORBS1, SPAG4, SPATS2L, SPINK1, SPON1, SPTBN1, SST, ST6GAL1, STIP1, TGFBR2, TM9SF4, TMED2, TMEM158,
TMEM259, TMOD3, TMX1, TPD52, TPP1, TRAM1, UBE2H, UBXN4, VDAC1, WDR1, XPO7, YWHAE, YWHAZ, ZFAND5

Gene set: HRG-MDAMB231
